Organism: Homo sapiens
Source: Harmonizome dataset DeepCoverMOA Drug Mechanisms of Action
Set type: drug perturbation
Association: gene-small molecule associations by differential expression of gene following small molecule perturbation
Measurement: protein expression by mass spectrometry

High expression (100):
- SNX29 (sorting nexin 29)
- CPLANE1 (ciliogenesis and planar polarity effector complex subunit 1)
- RUSC2 (RUN and SH3 domain containing 2)
- ZG16B (zymogen granule protein 16B)
- ZNF675 (zinc finger protein 675)
- KLK10 (kallikrein related peptidase 10)
- TTN (titin)
- ADK (adenosine kinase)
- NR1D2 (nuclear receptor subfamily 1 group D member 2)
- SCRN3 (secernin 3)
- BAHCC1 (BAH domain and coiled-coil containing 1)
- TIAM2 (TIAM Rac1 associated GEF 2)
- CAMTA2 (calmodulin binding transcription activator 2)
- CCPG1 (cell cycle progression 1)
- BLTP2 (bridge-like lipid transfer protein family member 2)
- METTL26 (methyltransferase like 26)
- SLC29A2 (solute carrier family 29 member 2)
- CCSER1 (coiled-coil serine rich protein 1)
- GRHL1 (grainyhead like transcription factor 1)
- DPY30 (dpy-30 histone methyltransferase complex regulatory subunit)
- KLHL17 (kelch like family member 17)
- OSBPL2 (oxysterol binding protein like 2)
- COQ10B (coenzyme Q10B)
- ANKRD20A4P (ankyrin repeat domain 20 family member A4, pseudogene)
- BRK1 (BRICK1 subunit of SCAR/WAVE actin nucleating complex)
- TIMM8A (translocase of inner mitochondrial membrane 8A)
- NAV2 (neuron navigator 2)
- SMAD5 (SMAD family member 5)
- AEN (apoptosis enhancing nuclease)
- DNAH14 (dynein axonemal heavy chain 14)
- XIRP2 (xin actin binding repeat containing 2)
- CBX7 (chromobox 7)
- DMAC2L (distal membrane arm assembly component 2 like)
- FN1 (fibronectin 1)
- MED8 (mediator complex subunit 8)
- ANKRD36C (ankyrin repeat domain 36C)
- UBE2C (ubiquitin conjugating enzyme E2 C)
- OSGIN1 (oxidative stress induced growth inhibitor 1)
- ANKEF1 (ankyrin repeat and EF-hand domain containing 1)
- B4GALNT1 (beta-1,4-N-acetyl-galactosaminyltransferase 1)
- CASP10 (caspase 10)
- DET1 (DET1 partner of COP1 E3 ubiquitin ligase)
- POLR2M (RNA polymerase II subunit M)
- ATP6V0A1 (ATPase H+ transporting V0 subunit a1)
- MEX3A (mex-3 RNA binding family member A)
- AUNIP (aurora kinase A and ninein interacting protein)
- ARHGEF3 (Rho guanine nucleotide exchange factor 3)
- ATP6V1F (ATPase H+ transporting V1 subunit F)
- TIMM8B (translocase of inner mitochondrial membrane 8 homolog B)
- TOMM5 (translocase of outer mitochondrial membrane 5)
- TTLL5 (tubulin tyrosine ligase like 5)
- PIP5K1C (phosphatidylinositol-4-phosphate 5-kinase type 1 gamma)
- COA4 (cytochrome c oxidase assembly factor 4 homolog)
- PCOLCE2 (procollagen C-endopeptidase enhancer 2)
- TRIAP1 (TP53 regulated inhibitor of apoptosis 1)
- MED29 (mediator complex subunit 29)
- GFOD1 (Gfo/Idh/MocA-like oxidoreductase domain containing 1)
- BOLA1 (bolA family member 1)
- GSKIP (GSK3B interacting protein)
- PPCDC (phosphopantothenoylcysteine decarboxylase)
- CILK1 (ciliogenesis associated kinase 1)
- HERC3 (HECT and RLD domain containing E3 ubiquitin protein ligase 3)
- RALGAPB (Ral GTPase activating protein non-catalytic subunit beta)
- ZNF658 (zinc finger protein 658)
- BRCA2 (BRCA2 DNA repair associated)
- RBAK (RB associated KRAB zinc finger)
- TSPOAP1 (TSPO associated protein 1)
- MARCHF6 (membrane associated ring-CH-type finger 6)
- NDUFS8 (NADH:ubiquinone oxidoreductase core subunit S8)
- MUL1 (mitochondrial E3 ubiquitin protein ligase 1)
- PLEKHA4 (pleckstrin homology domain containing A4)
- ATF7 (activating transcription factor 7)
- TTC9C (tetratricopeptide repeat domain 9C)
- CLN3 (CLN3 lysosomal/endosomal transmembrane protein, battenin)
- FOXO1 (forkhead box O1)
- SLC35F6 (solute carrier family 35 member F6)
- PXYLP1 (2-phosphoxylose phosphatase 1)
- FGFR2 (fibroblast growth factor receptor 2)
- CFAP410 (cilia and flagella associated protein 410)
- VAMP8 (vesicle associated membrane protein 8)
- LRP5 (LDL receptor related protein 5)
- CDKN1C (cyclin dependent kinase inhibitor 1C)
- TULP4 (TUB like protein 4)
- FANCC (FA complementation group C)
- SPC24 (SPC24 component of NDC80 kinetochore complex)
- IL13RA1 (interleukin 13 receptor subunit alpha 1)
- RELT (RELT TNF receptor)
- ALKBH5 (alkB homolog 5, RNA demethylase)
- STARD3NL (STARD3 N-terminal like)
- TMTC4 (transmembrane O-mannosyltransferase targeting cadherins 4)
- SHANK2 (SH3 and multiple ankyrin repeat domains 2)
- NDUFAB1 (NADH:ubiquinone oxidoreductase subunit AB1)
- JAK2 (Janus kinase 2)
- AIRIM (AFG2 interacting ribosome maturation factor)
- MEF2A (myocyte enhancer factor 2A)
- COMMD8 (COMM domain containing 8)
- FAM135A (family with sequence similarity 135 member A)
- BORCS5 (BLOC-1 related complex subunit 5)
- AMOT (angiomotin)
- BOK (BCL2 family apoptosis regulator BOK)

Low expression (100):
- ZSCAN29 (zinc finger and SCAN domain containing 29)
- PIP (prolactin induced protein)
- CELSR1 (cadherin EGF LAG seven-pass G-type receptor 1)
- BPTF (bromodomain PHD finger transcription factor)
- RBL2 (RB transcriptional corepressor like 2)
- TMEM40 (transmembrane protein 40)
- FGFBP1 (fibroblast growth factor binding protein 1)
- EEIG1 (estrogen-induced osteoclastogenesis regulator 1)
- CYP1A1 (cytochrome P450 family 1 subfamily A member 1)
- PROS1 (protein S)
- CALD1 (caldesmon 1)
- CLASP2 (cytoplasmic linker associated protein 2)
- GPRC5B (G protein-coupled receptor class C group 5 member B)
- ZNF543 (zinc finger protein 543)
- PDIK1L (PDLIM1 interacting kinase 1 like)
- ZNF362 (zinc finger protein 362)
- PLEKHA3 (pleckstrin homology domain containing A3)
- SPSB3 (splA/ryanodine receptor domain and SOCS box containing 3)
- ATXN1L (ataxin 1 like)
- PKNOX1 (PBX/knotted 1 homeobox 1)
- DUS4L (dihydrouridine synthase 4 like)
- ADGRV1 (adhesion G protein-coupled receptor V1)
- CRCP (CGRP receptor component)
- MYZAP (myocardial zonula adherens protein)
- PLEKHG6 (pleckstrin homology and RhoGEF domain containing G6)
- NAGPA (N-acetylglucosamine-1-phosphodiester alpha-N-acetylglucosaminidase)
- MDP1 (magnesium dependent phosphatase 1)
- PTBP1 (polypyrimidine tract binding protein 1)
- HEMK1 (HemK methyltransferase 1, mitochondrial release factors N(5)-glutamine)
- SLC19A2 (solute carrier family 19 member 2)
- ZRSR2 (zinc finger CCCH-type, RNA binding motif and serine/arginine rich 2)
- ZNF524 (zinc finger protein 524)
- VEZT (vezatin, adherens junctions transmembrane protein)
- ELL3 (elongation factor for RNA polymerase II 3)
- HSPA8 (heat shock protein family A (Hsp70) member 8)
- AGFG2 (ArfGAP with FG repeats 2)
- HOXB9 (homeobox B9)
- ZNF655 (zinc finger protein 655)
- PTPRD (protein tyrosine phosphatase receptor type D)
- TGFBR3 (transforming growth factor beta receptor 3)
- ZNF771 (zinc finger protein 771)
- ZBTB44 (zinc finger and BTB domain containing 44)
- HS6ST1 (heparan sulfate 6-O-sulfotransferase 1)
- SLC4A3 (solute carrier family 4 member 3)
- ZNF611 (zinc finger protein 611)
- USP53 (ubiquitin specific peptidase 53)
- ZNF100 (zinc finger protein 100)
- TFPT (TCF3 fusion partner)
- ZNF354A (zinc finger protein 354A)
- DDIT4 (DNA damage inducible transcript 4)
- TET1 (tet methylcytosine dioxygenase 1)
- GLRX2 (glutaredoxin 2)
- FAM241B (family with sequence similarity 241 member B)
- SNX33 (sorting nexin 33)
- TSEN15 (tRNA splicing endonuclease subunit 15)
- ZNF195 (zinc finger protein 195)
- SLC6A9 (solute carrier family 6 member 9)
- ARG2 (arginase 2)
- UBAP1 (ubiquitin associated protein 1)
- GVINP1 (GTPase, very large interferon inducible pseudogene 1)
- CRADD (CARD and death domain containing adaptor protein)
- PPP1R11 (protein phosphatase 1 regulatory inhibitor subunit 11)
- USP43 (ubiquitin specific peptidase 43)
- IGFBP6 (insulin like growth factor binding protein 6)
- WSB1 (WD repeat and SOCS box containing 1)
- DNPH1 (2'-deoxynucleoside 5'-phosphate N-hydrolase 1)
- VDR (vitamin D receptor)
- SIMC1 (SUMO interacting motifs containing 1)
- FANCL (FA complementation group L)
- S100A2 (S100 calcium binding protein A2)
- PCSK6 (proprotein convertase subtilisin/kexin type 6)
- BAK1 (BCL2 antagonist/killer 1)
- PES1 (pescadillo ribosomal biogenesis factor 1)
- BRMS1L (BRMS1 like transcriptional repressor)
- PPARG (peroxisome proliferator activated receptor gamma)
- IQCB1 (IQ motif containing B1)
- PTGES (prostaglandin E synthase)
- IQCE (IQ motif containing E)
- QPCTL (glutaminyl-peptide cyclotransferase like)
- REEP1 (receptor accessory protein 1)
- RASSF2 (Ras association domain family member 2)
- SIGIRR (single Ig and TIR domain containing)
- GNAI1 (G protein subunit alpha i1)
- DSTYK (dual serine/threonine and tyrosine protein kinase)
- TBC1D16 (TBC1 domain family member 16)
- PHF1 (PHD finger protein 1)
- MRPL34 (mitochondrial ribosomal protein L34)
- WWC3 (WWC family member 3)
- ZDHHC3 (zDHHC palmitoyltransferase 3)
- GATD1 (glutamine amidotransferase class 1 domain containing 1)
- MID1IP1 (MID1 interacting protein 1)
- ADGRF1 (adhesion G protein-coupled receptor F1)
- NFATC2 (nuclear factor of activated T cells 2)
- CYP4V2 (cytochrome P450 family 4 subfamily V member 2)
- LYRM1 (LYR motif containing 1)
- NRM (nurim)
- PRSS8 (serine protease 8)
- TENT5A (terminal nucleotidyltransferase 5A)
- ALG14 (ALG14 UDP-N-acetylglucosaminyltransferase subunit)
- B3GNT3 (UDP-GlcNAc:betaGal beta-1,3-N-acetylglucosaminyltransferase 3)

Gene list: Zofenopril
Link: https://pubchem.ncbi.nlm.nih.gov/compound/92400
